CRCGN017_MCF10A.TP53.M_24H:L19
Homo sapiens, Harmonizome dataset Carcinogenome Chemical Perturbation Carcinogenicity Signatures

cyclosporin-a 97.79 um perturbation at 24 h in MCF10A.TP53.M (Carcinogenome)

Set type: small molecule perturbation
Association: gene-small molecule perturbation associations by differential expression of gene following small molecule perturbation
Measurement: gene expression by L1000 assay

Increased expression (266):
NUCB2, HBA1, MTHFD2, GFPT1, GLRX, SLC35B1, AGR2, PYCR1, PCK2, CXCL2, SLC1A4, ASNS, AARS1, HBB, ECH1, EIF4EBP1, RPN1, PHGDH, PSAT1, UGDH, ATF4, TRIB3, EDEM1, TXNRD1, P4HA2,
C2CD2, SLC1A5, AGL, SQSTM1, TMED10, DNAJB9, NLRP4, CTSL, GARS1, WFS1, CHAC1, CREB3L2, CALU, CARS1, RELB, HERPUD1, FICD, XPOT, ST6GALNAC2, HYOU1, COPB1, UFM1, UGGT1, MANF, TERF2IP,
ARFGAP3, RBP4, EGR1, GOLGA3, USO1, VSIG2, SHMT2, SLC7A11, SARAF, FYN, DNAJC10, FKBP14, PGM3, P3H1, PRAF2, PDIA4, WARS1, CANX, RCN1, MARS1, FKBP11, ADAT1, TXNDC15, LOC128125814, SCCPDH,
ERLIN2, HSP90B1, HDLBP, SQOR, HSPA13, KDELR3, ATF6, WIPI1, AKTIP, SLC2A10, CERS2, CASK, HAX1, SARS1, PDIA5, KLHL21, NPIPB5, EPRS1, SEC61A1, SLC3A2, ANKRA2, TM9SF2, AXIN1, TMEM260, IBTK,
TARS1, TNIP1, PDIA6, ELL2, IARS1, DNAJC12, SLC33A1, SSR1, CYP27B1, ARFIP2, MAGT1, UFL1, ARCN1, ACADVL, TMEM39A, DNAJC3, NARS1, AOX1, SRPRB, MBNL2, ASS1, CRELD2, HMBOX1, CNDP2, LYPLA1-TCEA1,
P4HB, STT3A, LGMN, STUB1, MMP24-AS1-EDEM2, GRB10, GYPC, SERPINB8, IER3, HSPB6, SSR4, DHRS7, CEBPG, TM9SF3, GLG1, SERPINA3, DDIT4, IL1B, HSPA5, KDSR, ACO1, CXCL3, TRAM1, MORC4, LIF,
ALDH9A1, EIF2AK3, HHIPL2, REV3L, COPG1, RABAC1, SEC23B, ZNF862, TCF7, CCNA1, RPN2, GAA, TTC17, SEC24D, HMOX1, RNF187, CAPRIN2, CDC50A, NMRK1, ADAM9, SEC63, ARB2A, DNAJC1, SLC39A14, ALDH6A1,
TMED7, KIF21B, LOC114841035, TMEM45A, RHOQ, SLC67A1, CCPG1, OSGIN2, CASP8AP2, PIGK, MCUR1, FAM114A1, GNA15, ZNF410, BRAF, IL1A, MID1IP1, UXS1, YIPF6, ZNF516, EGR3, TMEM214, WRN, GHITM, TMEM208,
BET1, TNFAIP6, PPIB, SCFD1, EIF2D, DENND2D, MYDGF, LY9, UBASH3A, SSR3, FAH, MUTYH, ITGA10, SYNE3, AKR1B10, ANKRD11, RETREG1, SEC62, JTB, ADGRG2, SEC16A, TXLNA, MKNK2, SLC31A1, CTBS,
ANO10, CXCL1, EEF1AKMT3, SSR2, GCC2, BLMH, CA8, G0S2, SEC22B, IMPACT, FCMR, SIL1, P2RX4, PTPRE, OLAH, IGFBP4, WWC3, TMBIM6, LRP10, SERP1, TMED2, ASB8, ELF5, PJA2, NANS,
AZIN2, RBKS, YARS1, HSD11B1, ALG5, GORASP2, GMPPA, PLAGL1, BDKRB2, IKBKE, TMEM254, AGMAT, SPCS2, NIBAN1, PLPBP, FZD10

Decreased expression (276):
MRPL12, DNTTIP2, HSPB1, TUBA4A, KIF20A, STMN1, PARP2, CAB39, GRWD1, TRAPPC3, BASP1, MSMO1, JMJD6, MYBL2, GTF2A2, NSDHL, SRSF2, CBX1, NDUFS3, TMEM160, S100A4, PAFAH1B3, CD320, PRR15L, PFN1,
OXA1L, GPS1, ADRB2, TAF11, NUSAP1, INPP4B, YJU2, APEX1, CCNB1, RNF111, BACE2, ATP5PO, HMGCS1, AURKB, MVD, CCNB2, ATG3, DCK, PRPSAP1, SS18L2, TAX1BP3, ARMC7, MRPL44, BORCS8, MRM3,
HERC6, IP6K2, MXRA7, SNRNP40, BZW2, KRT14, PGAM4, MRPS15, ADNP, PMF1-BGLAP, RALGDS, MED28, DNAJA1, CENPX, GADD45GIP1, RTL10, SLC25A10, MED21, MCM3, MS4A6A, HCFC1R1, DGCR2, SNRNP25, SMNDC1, DHX8,
RGS19, TSPAN6, WRAP53, SAP30BP, CHD8, FAM32A, CRYZ, ALDH1B1, METTL17, FCER1A, CYCS, NLRP2B, CLIC3, AMDHD2, PWP2, AOAH, TICAM1, ZNF574, FRG1, FAM53C, EXOSC9, ABT1, CHMP6, STAP2, MYD88,
CSTF2, TIMM13, DDX47, C1QBP, POLR2E, DRC11, MTMR14, GRN, POLE2, MOCS3, RAB5C, FEN1, SRSF3, CCNA2, CEP131, CENPM, ANXA2, DNMT1, CDC45, TPPP, OSGEP, H2BC12, MEX3D, PSMD1, RFC3,
CLTA, INCENP, HAT1, HMGCR, COPS7B, GTF3C4, HOXA4, AMBRA1, PRPF31, PSMB5, ZNF394, MRPS17, EIF4E2, TMEM11, FAAP100, BIRC5, NUP160, ZNF274, SP2, KPNA2, NEDD8, SNRNP35, CKS2, SMYD3, PCYT2,
MVP, MRPS2, COA3, HOXC4, YKT6, SETMAR, HDAC2, GALK1, NUDT1, ANP32A, RNF138, POLR2F, VPS33A, KRT15, SNIP1, EHMT1, ZDHHC13, DNAJB1, RASSF7, ELOVL6, UMPS, DNM1, YWHAH, H1-2, TOMM22,
COG7, CFAP298, KCNK5, TK1, TAF5, DUSP2, GTPBP8, ZMYM1, DAPK3, HSPH1, RGS2, LMBR1, NCS1, WDCP, TGIF2, APOA4, ZNF185, NDUFA8, UTP3, NT5C, POLA2, ATP5F1D, H2BC9, ZNF248, BEND5,
NUP107, NFYA, LARP7, PSMA2, GGA2, ASB6, HLA-DRB1, UBL5, NOL11, EXOSC4, PAFAH1B2, KDM1A, PRC1, THOC6, MRPL9, LRP3, PPP4C, SFXN3, PSME3, MFAP1, BCAS2, NXT1, COPS4, POLR2H, DNAAF2,
INTS12, ITGAE, CDKN2AIP, ENG, OXLD1, SMIM8, SSNA1, ESRP2, CLN3, UBP1, TPGS1, OIP5, TP53I3, CCT8, CPNE3, CCNF, TIAM1, FLNA, CDK1, QTRT1, CISD1, GMNN, TYROBP, KBTBD4, KLK8,
USP5, SNRPC, NASP, RBM15B, COMMD9, MCM5, SNCG, CAPZA1, FN3KRP, CS, IPO8, CEP15, WDR77, TAF9, CDR2L, MS4A4A, TRA2B, MYLIP, ARHGDIA, CCDC134, STK25, SLC37A4, SDC1, LAG3, RRP1B,
GPRC5C
